# CB-59-FD39_0.01uM

Organism: Homo sapiens
Source: Harmonizome dataset NIBR DRUG-seq U2OS MoA Box Gene Expression Profiles
Set type: drug perturbation
Association: gene-drug perturbation associations by differential expression of gene following drug perturbation
Measurement: gene expression by RNA-seq

Dose=0.01uM, NS3763, iGluR5 (GluK5) Antagonists targeting GRIK1 (Novartis, 4359312)

Increased expression (5):
- EIF3F (eukaryotic translation initiation factor 3 subunit F)
- ALDH7A1 (aldehyde dehydrogenase 7 family member A1)
- VIM (vimentin)
- TRMT112 (tRNA methyltransferase activator subunit 11-2)
- GNG5 (G protein subunit gamma 5)

Decreased expression (2):
- TMEM158 (transmembrane protein 158)
- ZDHHC8 (zDHHC palmitoyltransferase 8)

Link: https://pubchem.ncbi.nlm.nih.gov/compound/4359312
